Cell-essential genes in Ba/F3 (part 2 of 2)
Mus musculus, BioGRID ORCS

Cells: Ba/F3 (Pre-B-Lymphocyte Cell Line)
Setup: Timecourse, 14 Doublings
Phenotype: cell proliferation
Library: Mouse Two Plasmid Activity-Optimized CRISPR Knockout Library (CRISPRn, knockout, Cas9)
Format: Pool, negative selection
Genes scored: 18987
Analysis: Log2 Fold Change (L2FC)
Hit criterion: Score.1 (CRISPR Score (CS)) < -1.0
Study: Wang T (2017), PMID 28162770

Hits, continued:
Clasp2, Vps36, Nelfe, Mrm3, Ankib1, Dpf2, Htt, Cog6, Taf1b, Krtap10-10, BC061237, Clcc1, Rps19bp1, Rhox2b, Gar1, Ccdc86, Dynlt1b, Wipf3, Mrto4, Amd2, Amd1, Orc6, Dcp2, Nkapd1, Krtap5-1,
Dock6, Zwilch, Ndufv2, Uspl1, Ccdc121rt2, Prss1, Nsun5, Usp9x, 1700020L24Rik, Tfg, Ap5s1, Sik1, Spdye4a, Rabl3, Rtel1, Ticam1, Tcstv1a, Selenok, Leo1, Rnaseh2c, Mtif3, Scaf4, Ccdc40, Gm2030, Ear12,
Ear2, Ear3, Trp53rkb, Ctnnd2, Nsun3, Ctdspl2, Vma12, Ogfod1, Immt, Sharpin, Gypc, Dock5, Eif3h, Cript, Nckap5, Bicdl1, Nol12, Prex1, Ppm1d, Nbr1, Mcm10, Abcf1, Gm14725, Psd2, Haus3,
Casc3, Zfp710, Clpp, Leng8, Kdm4a, Prr30, Mex3c, Mrpl35, Rbbp8, Psmd8, Akap1, Ylpm1, Bnip3, Kif4, Zfat, Dazap1, Cep295nl, Lrrc4b, Gml, Vps72, Rab10, Usp19, Mboat1, Cks1b, Fignl1,
Tspyl3, Prdm10, Jdp2, Fgd1, Zbtb14, Tsc22d2, Nktr, Sbpl, Foxp4, Dis3l, Uba5, Gm13276, Drc4, Map1s, Arhgef26, Atf4, D630003M21Rik, Vipas39, Setd5, Spire2, Cpap, Acad10, Clcn1, Mtx2, Zc3h3,
Oog1, Sprr2a1, Sprr2a2, Dmap1, Gng5, Krt77, Tfip11, Sptbn4, Treh, Fermt3, Ckap2l, Zfp414, Trappc8, Zfp935, Dnase1l3, Fsaf1, Arl6ip4, Nppa, Bin2, Sp3, 4932416K20Rik, Tubgcp6, Gjd3, Nopchap1, Hrc,
Jund, Vmn1r245, Vmn1r255, Pdhb, Snrpb, Cdc42, Ldlrap1, Nup54, Zfp982, Ciz1, Cadm4, Plch2, Sin3b, Creb5, Krtap6-7, Krtap6-6, Gucy2d, Plvap, Pramel48, Ankrd35, Rbm42, Tacc3, Lce3a, Rabep1, Tcstv2c,
Krtap10-24, Scgb2b12, Soat2, Carnmt1, Ier2, Ap1g1, Rhox4d, Tns2, Trim11, Ufc1, Prepl, Ssxb9, Ildr2, Cul3, Krtap5-2, Rtl5, Isca2, Ipo4, Mafa, Trim27, Casp8, Pramel55, Olfml2a, Ints10, Epg5,
Abcg8, Lamtor5, Slc35d1, Timcc, Itga10, Plppr2, H2bc4, Ecd, Rwdd4a, Emilin1, Ccdc22, Rnf10, Rtn3, H2bc3, Trappc11, Rgl3, Zfp994, Lyl1, Plekhg3, Fam234b, Zc3hc1, Ampd2, Krtap6-1, Pcdhga6, Lce3e,
Bicdl2, Rbl1, Yju2b, Mapk8ip2, Tnfaip3, Pigc, Myh3, Dlg5, Cenpc1, Mllt6, Lce3d, Eln, Ddah2, Syne3, Cenph, Idi1, H4c3, Ints6, Dgkq, Defa5, Brca1, Mast2, Cadps, Sec16a, Rcc2,
Pigm, Krt90, Smg7, Vstm4, Esrp2, Rbm18, Cyp11b2, Zfp142, Tbkbp1, Hspa4, Nr4a3, Ctcfl, Gm5409, Ttll12, Cdh8, Sec62, Defa27, Fam50b, Btf3, Gm10665, Gm10670, Taf9, Lce1c, Fastkd5, Dynlt1f,
Cmas, Itpka, Msgn1, Krtap5-3, Anp32b, Zfc3h1, Rufy1, Capn15, Zfp622, Rap1gap2, Ankrd37, Akt1, Xlr5c, Gm3402, Ino80, Dnajc9, Cog1, Smg8, Parg, Cep44, Gli3, Tsen15, Mdc1, Cox8a, Apbb1ip,
Pramel57, Spty2d1, Gtpbp3, Zfp207, Dek, Stra6, Ly6c2, Diaph1, Nrbp2, Arhgef7, Zfp970, Grik4, Aup1, Lce1f, Cilp, Actr1a, Taf5, Zmym4, Dst, Svil, Lce1b, Firrm, Ranbp2, Col5a1, Ermp1,
Nphp1, Klf1, Pcbp2, Tmem191, Foxk2, Alox12e, Gm14325, Ercc6l, Smarcc1, Golim4, Bicra, Rac3, Ufsp2, Cab39, Tmem258, Pitrm1, Sulf2, Mogs, Cc2d1a, Tnrc6c, Nfkb2, Slx4, Slc25a22, Sh3tc2, Mtch1,
Tma7, Krtap31-3, Cers2, Kcmf1, Ppp1r18, Dll1, Atp5mc2, Vmn1r260, Vmn1r249, Helz, Cfb, Srebf1, Mrps17, Samd14, Azgp1, Plec, Fam177a2, Fam177a, Vps13d, Papola, Nup62, Dda1, Eif3e, Msantd5f1, Ccdc121rt3,
Rhox4e, Angptl6, Atf7, Mast3, Gipc2, Zfp771, Eme1, Lmod2, Commd4, Tfb2m, Nudt3, Krtap2-21, Snrpb2, Gbp10, Sfxn1, Pdss2, Rdm1, Msantd5f3, Adamts8, Znhit6, Zfp995, Galnt6, Eapp, Sdk2, Gdf10,
Atxn2, Cox14, Msmo1, Il2rb, Ifitm2, Aplp1, Ska1, Fam204a, Pdss1, Coq2, Krtap10-31, Srsf5, Magel2, Ndufb2, Samd1, Lrrc25, Mroh1, Dot1l, Pramel34, Ppip5k2, Exoc4, Dmac1, Mbnl1, Tmem167, Nfatc4,
Tbc1d17, Esr1, Scamp2, Pwwp4c, Slc14a2, Arih1, Slc29a2, Dppa1, Scgb2b20, Mfrp, Gm4832, Ahctf1, Gm10220, Nom1, Map7, Krtap6-3, Gmeb2, Nup58, Ccdc81, Tor1aip2, Slbp, Mtfmt, Ppp1r15b, Sall3, Ccdc77,
Slc22a17, Kif22, C2cd3, Fezf2, Wdr7, Vps50, Dnajc21, Slc20a2, Zcchc14, Trim36, Zscan4c, Septin3, Carm1, Setd2, Pi4k2a, Ssxb6, Islr2, Mospd3, Gsdmcl1, Trim44, Mettl1, Ugt1a1, Klb, Slc1a5, Tcf12,
Ttc14, Gm15091, Defa41, Cacna1i, Gm6408, 7530416G11Rik, Pramel52-ps, Rnf208, Mdga1, Saa2, Xrcc1, Celf1, Usp54, H2ac12, Glis3, Wtap, Dpp7, Bod1l, Foxi1, Rtn4rl2, Zfr, Defa34, Adamts2, Krtap5-5, Acp4,
Chtop, Ndst2, Rph3a, Cldn15, Washc5, Aaas, Hmgb3, Unc45b, Mucl2, Rhox2a, Hacd2, Fndc3a, Trit1, Ppp6r3, Vdac2, E4f1, Tada3, Madcam1, Mgrn1, Smndc1, Nudt4, Nr4a2, Tada2b, Trim9, H3f5,
Tnpo2, St3gal1, 4930449I24Rik, Zfp825, Zcchc10, Rnft2, Mall, Sall2, E030030I06Rik, Pira12, Dnajc8, Tmod2, Krtap10-20, Mad2l1bp, Hsd3b8, Acta2, Pan2, Mafb, Malsu1, Txn2, Ndufb8, Septin8, Catspere2, Miip, Mpv17l2,
Selenoi, Dlat, Gosr2, Pus7, Elmo1, Odc1, Ccdc137, Timmdc1, Snrpa, Scaf1, Ap3b1, Pglyrp1, Stard7, Pikfyve, Mif, Cwc15, Mto1, Thop1, H2bc1, Kif18a, Hsd3b5, Zfp781a, Nhs, Pag1, Smg1,
Zbtb8a, Lypla2, Gm3500, Slc22a6, Tmem59l, Ascc3, Nosip, Atxn1, Cebpg, Aagab, Hr, Slc35g3, Ccdc28b, Nccrp1, Rnf121, Cks1brt, Psd, Cngb1, Mtss1, Fbxl4, Rhox13, Pramel51, Ankle1, Card6, Icam1,
Nr4a1, Krt71, Rec8, Dctn4, Gm15127, Casz1, Crebrf, Taco1, Reep6, Cops8, Lancl2, Gm7361, Golga3, Krtap4-25, Cacul1, Washc4, Otud4, F2, Prmt9, Kalrn, Mboat7, Zfp869, Drd5, Brd8, Maf1,
Gh, Ccdc88b, Myrf, Gm5142, Hnrnpa1l2-ps2, Prss3l, Nono, Slc5a10, Dync1li1, Abr, Mpnd, Dmrtb1, Sirt2, Hdac5, Fam234a, Arhgap22, Ncan, Prr13, Acacb, Herc3, Zfp553, Slco4a1, Afap1, Gfus, Nmnat1,
Acp1, Ifna9, Apol11b, Mta1, Rad23b, Rabep2, Tti2, Khdrbs1, Lig3, Defb10, Cep192, Cdk5rap3, Mrps26, Vgf, Camsap3, Adss2, Try4, Rnf152, Shc3, Slc43a3, Slc2a7, Abhd11, Ifna16, Amot, Cdc25a,
Gtpbp8, Ctbp1, Ppp1r9a, Wipf1, Gmip, Usp43, Ifnl2, Nlrp12, Rsph6a, Mdfi, 1700071K01Rik, Gtse1, Ahcyl1, Noazfp, Kif3b, Tmem82, Bzw1, Cyb5r4, Mcph1, Cyp4f14, Osbpl6, Trhr2, Fam20a, Tspear, Zfp456,
Bet1, Cchcr1, Epc2, Lrrc41, Zfp784, Spag9, Unc13a, Tcof1, Mycn, Fech, Rsrc2, Fth1, Casp8ap2, Bhmt2, Nup210l, Zmiz1, Rasl2-9, Kansl2, Snrnp48, Ptprn2, Tfeb, Elfn2, Pacs1, Fbxo46, Bspry,
Rictor, Gpr45, Impa2, Adam33, 2310061I04Rik, Acsl1, Tubb2a, Picalm, Apba1, Alk, Wipf2, E2f2, Abcb10, Ly6a, Zfp648, Pclaf, Defa39, BC005624, Mtf1, Npat, Cenpq, Rnf44, Srl, Kcnq3, Kcnn1,
Pramel39-ps, Sntg1, Myo15a, Chtf8, Atmin, Emc2, Arhgap27, Lypd5, Smtnl1, Rimbp2, Ppard, Filip1, Alyref2, Thrap3, Tox4, Spryd3, Col11a2, Fyco1, Lins1, Ide, Ski, Zmym5, Lmod1, Slc43a2, Ilf3,
Nutm1, Wdr73, Nek4, Klk1b27, Mnt, Fez1, Myf6, Auts2, Ptpn5, Tmem208, Igfbp5, Pkd2l1, Scgb2b19, Hoxa3, Cdc42ep2, Slc3a2, Stmn1, H2bc18, Slc5a11, Defa29, Mrrf, Zfp628, Slx, Adipor1, Prpf4b,
Slc6a12, Nox3, Gp1ba, Lurap1l, Ndufaf7, Baz1b, Adra2b, Tgs1, Scd1, Msantd5f10, Msantd5f7, Msantd5f8, Heatr3, Lrrc24, Zc3h11a, Bloc1s5, Zbtb7c, Uvrag, Gm6034, Map4k4, Zbtb42, Sub1, Blcap, Hmga1b, Hmga1,
Mpc1, Lce1d, Rcan3, Diaph3, Ivns1abp, Wbp4, Dlgap3, Ralb, Itln1, Plek, Wac, Eed, Adgrg5, D830030K20Rik, Rsrp1, Fbxo41, Sprr2b, Uaca, Nup35, Phldb1, Slx1b, Tdpoz3, Lzts3, Rnf112, Ctdsp1,
Antxrl, Dok4, Nans, Scrib, Galr3, Ppme1, Spice1, Pdcd5, Mbd1, Btbd35f21, Dram1, Zfp979, Gm5148, Scamp3, Krtap31-1, Cyp3a41b, Cyp3a41a, Plk3, Acsl4, Asxl2, Il16, Samsn1, Cep295, Rtp1, Ap3s1,
Cdc42ep4, Col5a3, Sec31a, Pde1b, Slc39a5, Kpna7, Nfe2l2, Marco, Defa22, Tmem126b, Adgra2, Lce1k, Zzz3, Dntt, Tjp2, Ywhae, Rreb1, Krtap4-2, Npffr1, Pigb, Clca4c-ps, Ugt1a7c, Map1lc3b, Fscn2, Chst12,
Cd68, Actg1, Krt79, Rapgef2, Spopfm2, Itpr3, Ttbk1, Hps4, Gipc1, Rnf220, Eno3, Usp20, Obox3, Calm2, Ppm1n, Chm, Clcn5, Cfp, Serpina1a, Ei24, Cul1, Lss, Ier5l, Plekhg4, Rbfa,
Wiz, Dync2i1, Adamtsl4, Map3k4, Krtap12-1, Lpin3, Serpinb9g, Zfp536, Lcn5, Plekhm1, Dnah10, Stfa2, Sult2a5, Kidins220, Pira1, Pip5kl1, Kif1c, Sltm, Csrnp1, Vps13c, Cyp4f16, Speer3, Zfp958, Eif4g3, Ptchd3,
Semp2l2b, Pcdha10, Guca1b, Agap2, Gramd1a, Fancm, Pkn1, Bin1, Rhox2e, Ltbp4, Ucn2, Npepps, Hdac1, Cdc42ep1, Ppm1g, Tbc1d8, Rnf214, Alg6, Mbip, Spindoc, Hcn3, Syncrip, Cyp2d22, Sh3tc1, Speer4f1,
Ankrd52, Ifnab, Cep95, H2bc27, Wdr44, Draxin, Atg2b, Smad5, Lrrn4cl, Ring1, Ints12, Cdh16, Gm1993, Sphk2, Tgm2, Pramel14, Trappc12, Mterf1a, Foxe3, Syt5, Mcidas, Pfdn1, Tril, Suclg1, Hnrnpl,
Lgr6, Drd4, Mrgprd, Nfatc1, Sgip1, Ppp1cc, Rbm27, Loxl3, Dvl3, Tmem132c, Rrp15, Ap4m1, Fcna, Zfp831, Cdh6, Pigt, Rhot2, Ucp3, Zbbx, Taf7, Adcy5, Emc7, Kmt5c, Msc, Ap3d1,
Krtap2-20, Nhsl1, Tulp1, Krt4, Golt1b, Zfp202, Rusf1, Bcl2a1d, Opn3, Slc67a1, Bcl9l, Ercc4, Shpk, Ltn1, Ushbp1, Gm7244, Vps9d1, Tm7sf3, Myorg, Htra4, Traf3ip2, Aldh16a1, Txndc16, Jrk, Cep350,
Mmrn2, Arid4a, Plcd1, Phf23, H2-K1, Sox4, Brms1, Mrc1, Lce3c, Krt36, Cdk2ap1, Krtap5-4, Myo5c, Celsr2, Klhl18, Bcl7c, Rheb, Cpne7, Mapk1ip1l, Psors1c2, Syngr4, Lrrc8a, Sprn, H2-D1, Ubald2,
Pgap3, Fance, Nckap5l, Upf2, Pebp1, Slc31a1, Ufm1, Zfp219, Rras2, 1810009J06Rik, Sox11, Ccdc6, Frat1, Misp, Pnlip, Rela, Trmt1, Abcc10, Tbc1d5, Arhgap23, Plekha5, Exoc3l, Gid4, Spmap1, Mvp,
Cyp2c40, Large1, Gucy1a2, Gclm, Cyp2f2, Lhx4, Rif1, Ranbp3, Fxr2, Zfp362, Osbpl8, Nsd2, Fads1, Srrm3, Mindy2, Ly6i, Zc3h13, Spcs2, Nup50, Siva1, Evi2b, Evi2, Adss1, Tg, Sh3bp1,
Esrp1, Trpm6, Irs1, Hectd4, Nscme3l, Ubac2, Mdh2, Rbm26, Thbs4, Myo1a, Plcxd2, B4galnt1, Notch4, Rffl, Pim2, Nrap, Avil, Unc80, Rmi1, Atp13a1, Gm13283, Fyb1, Ubr2, Eml2, Six5,
Kif26b, Ckap2, Ppp1r3f, Adra2c, 2610028H24Rik, Pira11, Cd19, Elmo3, Lrguk, C2cd2l, Glb1l, Cmpk1, Tox2, Rhox3h, Ganab, Pcolce, Slc9a7, Sparcl1, Rhox4c, Slc38a4, Scd3, Nudt6, Mylk3, Caskin2, Eif4a3l1,
Krtap26-1, Creb3l1, Bnip1, Gatad1, Pramel12, Cirbp, Armcx6, 4833420G17Rik, Foxj3, Tcstv5a, C1ql4, Chchd1, Cpt1a, Hook3, Ube2o, Dtx2, Pdp2, Arhgap39, Kmt5b, Ube2a, Serpina3b, Zfp36, Cyp2d26, Rbm14, Pcdhga5,
E230025N22Rik, Eppk1, Ulk2, Tapbp, Gata5, Knstrn, Epb41l4b, Usp1, Irx5, Kdm8, Ndufaf3, Yipf5, Cpq, Krt18, Pnpla6, Rad51ap2, Dsn1, Rhox5, Etfdh, Mup21, Nudcd1, Zfp318, Bora, Irf6, Fmn2,
Mndal, Vmn2r-ps158, Gucy2e, Psd4, Pigx, Nat8f6, Ugt1a10, Setd1b, Ly6c1, Ccdc47, Mup20, Trim46, Prrt4, Plekhh2, Lactbl1, Slc24a1, Creld2, Mpc2, Ubqln3, Akap5, Mmp15, Zfp366, Tbc1d31, Gpatch8, Tnfrsf14,
Med28, B3gat2, Atg9a, Gch1, Ercc6, Degs1, Marchf5, Fdft1, Gpr137, Wwp2, Hemgn, Parvb, Klhl38, Aff4, Sh2b1, Hspa12a, H2bc26, Dmxl2, Zbtb21, Speer1h, Arid2, Disp3, Lin37, Mmp24, Crybg2,
Zfyve26, Coro1a, Rbm5, Bpifb3, Prl2c5, Mki67, Ak5, Scgb2b2, Skp2, Gpr20, Sbf1, Asic1, Mier1, Commd1, Krtap4-13, Hip1r, Gm3415, Gpbp1, Hnrnpul2, Rundc3a, Ifna1, Acsf3, Fbxo42, Cbx5, Xlr4a,
Ino80b, Zfp512, Bend4, Cope, Ighmbp2, Fastkd3, Htr7, Arhgap30, Tmem121b, Col4a1, Tmem247, Il12rb1, 5430401F13Rik, Cep55, Diaph2, Etnk1, Npc2, Coq9, Dcaf6, Xlr5a, Atf6b, Cyp2s1, Hap1, Gm5592, Zfhx3,
Rp9, Bicd2, Uts2, Gm2663, Prr11, 1110038F14Rik, Arl6ip6, Ddx39b, Ywhaq, Kank3, Eps15l1, Midn, Ppp1r9b, Mtcl2, Ccdc136, Folh1, Efemp2, Mpo, Cox7a2, Srm, Slc7a10, Sntb1, Ecm2, Fmod, Oscar,
Amy2a4, Amy2a5, Amy2a2, Amy2a3, Ddx59, Pwwp2b, Wdr20rt, Shisa4, Rhox4b, Hipk1, Pkn2, Wdfy3, Scgb1b3, Sez6, Oser1, Gls, Cox6a1, Ncdn, Scnn1a, Repin1, Arglu1, Scly, Asgr1, Pomgnt2, Cyp2d34,
Pik3r2, Afap1l1, Chchd6, Dkk3, Bcl2a1a, Padi4, St3gal3, Lsm1, Nynrin, Emid1, Tbrg1, Ankrd13a, Erp29, R3hcc1, Cabin1, Bclaf1, Etnk2, Jmy, Ucn3, Hnf1a, Slc16a5, Hivep2, Gm9376, Yme1l1, Zranb1,
Slc35c1, Col20a1, Prmt7, Peak1, Ptges3, Tmc2, Heg1, Champ1, Tbxa2r, Gnl1, Taf6l, Txnl1, Kank4, Scn4a, Acy3, Pcyox1l, Gtpbp6, Daxx, Stambp, Kmt2b, Lrrc73, Rbms3, Zc3h8, Cic, Slc12a9,
Sec63, Cbll1, Ash2l, Gzf1, Xlr5b, Mrtfa, Qpctl, Tnk2, Ppm1l, Ssxb1, Fcmr, Gpr61, Lmtk2, Tns3, Dclk2, Zfp84, Zfp180, Mtmr3, Serpina9, Aldoart1, Agbl5, Plekhg5, Btbd6, Samd4b, Eras,
Prl2c2, Mtnap1, Safb2, Capn9, Arhgef11, Cdk13, Xylt2, Glmn, Wdr27, Hps1, Tlk2, Ccdc102a, Dgat1, Sp8, Prkd2, Zfp213, Rexo4, Lag3, Phrf1, Gm4297, Hsdl1, Ppp4r3a, Prr36, Art5, Krtap10-22,
Defa35, Defa4, Ccl27al, Ermardl2, Sun2, Sec23b, Rps6ka5, Actl9, Star, Otud1, Stat6, Kmt2a, Zfp423, Larp7, Trpv4, Scgb1b2, Ndfip2, Nos3, Cyp2c55, Tssk4, Cnih2, Nop14, Kif19a, Cyp11a1, Ryr1,
Zscan20, Pxn, Prdx1, Poll, Mettl17, Hells, Erbin, Ufsp1, Casr, Stt3a, Prkaa1, Stmn3, Dusp4, Afg3l1, Msi2, Mertk, Sgpp2, Baz1a, Efnb3, Zfp787, Dand5, Usp47, Cxxc1, Tyro3, Hps6,
Dip2a, Pglyrp4, Mkrn2, Ifna11, Pde6h, Tcea1, Osgin1, Proser3, Vpreb1b, Ddx39a, Hnrnpa3, Cebpd, Slc37a2, Col24a1, Tfe3, Cmya5, Cyth2, Spats2, Rnaset2a, Rnaset2b, Wwc1, Foxc2, Rhbdd1, Rev3l, Dpp3,
Plxdc1, Gm12887, Inpp5k, Slc7a14, Fam181a, Trmt1l, Rin2, Trim56, Sparc, Iqgap3, Mroh2b, Dhh, Krt24, Hsd3b4, Klk10, Dbh, Krtap4-22, Msantd5l, Cpt1c, Bud13, Cdv3, Tef, Gabre, Egfl8, Pnma8b,
Obox5, Cimip4, Gm5141, Trim24, Bloc1s3, Glis1, Apol7e, Gm1604b, Selenop, Alox8, Zcchc3, Spn, Npy4r, Kremen1, Scube3, Ugt2b36, Rinl, Mup3, Abca4, Foxf2, Slc39a4, Zfp746, Hpdl, Syt2, Mfn1,
S100a11, Pex7, Ddn, Nudt17, Igf1r, N4bp2, Ddr1, Cyp2b10, Slc5a2, Bdh1, Taf12, Rgl1, Sim1, Rhbdd2, Trnau1ap, Tspan10, Dhrs11, Irgc, Ksr1, Ube2v1, Elf1, Tectb, Llph, Slc10a1, Casp7,
Ncor2, Cyth1, Krtap19-4, Pip4k2c, Ifna6, Neu3, Prkcsh, Tmem259, Tmem79, Ccdc33, Tmpo, Arid3c, Pura, Crtc2, Cyp26a1, Foxd4, Nisch, Arpc1a, Tcea2, Ackr5, Tcim, Rgl2, Fam133b, Capn1, Itgae,
Vat1, Tlr9, Sox13, Zfp937, Gucy1b2, Ttc39a, Aldh1l1, Tmem91, Gigyf1, Ube2s, Thsd4, Psg28, Rhox12, Kmt2d, Gpaa1, Naa80, Rarg, Satb2, Gatad2b, Pappa2, Svopl, Cul4b, Pcdhb14, Klk1b22, 5031439G07Rik,
Ablim1, Ffar1, Foxn4, Prame62, Rap1gds1, Sla2, Pcdhb12, Adnp, Cryzl1, Krtap4-8, Ptdss1, Fam186b, Ptprj, Zdhhc18, Col7a1, Ubap1, Nav3, Cdca3, Pigk, Osbpl7, Gon4l, Lrrc3c, Klhl29, Il17rd, Tuft1,
Bmp2k, Pimreg, Dpm3, Acrbp, Aggf1, B3galt4, Btbd35f14, Rnf222, Asf1b, Rnf186, Xpo4, Rragd, Ect2l, Erich1, Cebpb, St6galnac6, Rbfox1, Pdcd1, Copg1, Rsad1, Abhd5, Irx6, Cgn, Zfp931, Krtap4-1,
Ampd1, 4930590J08Rik, Blm, Tcirg1, Atg7, Cdyl2, Clmn, Spats1, Ankrd2, Arxes2, Arxes1, Nolc1, Micu1, Ca11, Prox1, Ccdc180, Rbm15, Ntn3, Ssxb13, Sprr2d, Tuba3b, Ctsa, Myo1c, Ndufa6, Ankrd17,
Prelp, Ninl, Xylb, Ssxb15, Irx2, Defa38, Cyfip1, Arhgap45, Ankfy1, Angptl8, Tead3, Lgi4, Abi1, Fam13b, Abcc6, Defb11, Mterf1b, Prmt3, Nhlrc4, Rap2b, Ppp1r26, Abcf2, Gtpbp1, Mccc1, Inka2,
Pum3, Krt82, Nlrp2, Kif3a, Isg20, Vwa3a, Hk3, Mical2, Ttll5, Socs4, Rhox3c, Ssr2, Cx3cr1, Tspo, Amy2b, Mecom, Galnt18, Sack1e, Atg16l2, Ercc5, Dhx58, Usp15, Fam32a, Ssxb8, Magi3,
Rmdn3, Pias2, Vmn1r241, 1110059E24Rik, Unkl, Tdrd9, Cdk5r2, Trpa1, Scaf8, Scg5, Plekhf1, Mplkip, Ifitm1, Lsr, Hcfc1r1, H2-T13, Atp4b, Spata31e3, Hand2, Lhfpl5, D17H6S53E, Epha8, Ahnak, Tex19.2, Prmt2ip,
Bst1, Lhfpl6, Hivep3, Ncoa2, Abcb8, Slc35f3, Kat14, Rxfp4, Cacna1a, Snx4, Cntrob, Ccdc134, Mesd, Adam1b, Hnrnph3, Tubb2b, Rnf123, Neurl1a, Ubap2l, Rasgrf2, Spata31d1a, Fzd7, Oaz3, Krt17, Hax1,
Adcy6, Faap100, Dennd2a, Pspc1, Ndufaf4, Pde4a, Ube2b, Spata32, Galr2, Muc6, Semp2l1, Ppig, Hdhd3, Itsn1, Gmnn, Strip2, Fam178b, Pofut4, Sptb, Msl2, Hmgxb4, Napsa, Gm266, Krtap12-22, Dysf,
Ip6k3, Ano7, Gm5134, Fbxo31, Polr2k, Hmgxb3, Ccdc54, Ggt6, Zc3h14, Mroh6, Nsmf, Ssxb10, Ptcd2, Ngrn, 2010003K11Rik, Adam1a, Clptm1, Krt9, Slc22a23, Pdxdc1, 5730455P16Rik, Cfap45, Dll3, Rasip1, Prom1,
Gm3317, Gm3488, Macrod2, Stag1, Man1c1, Nedd4l, Fryl, Gngt2, Trim29, Fer1l4, Arhgap10, Sspo, Zfp644, Smug1, Pira7, Pira4, Cfap53, Prodh, Tulp2, Mb, Ppp1r1a, Kif15, Col18a1, Mycbpap, Caml,
Arhgef5, Ppp3cc, Tbx6, Jak1, Bzw2, Pkd2, Ovol1, Chd6, Ly75, Naxd, Erich5, Endou, Smyd3, Gpatch3, Ptp4a1, Dnai3, Wnt2b, Slc2a12, Mfn2, Ufl1, Elmod3, Trpm2, Mta2, Snx29, Ttll4,
Sfn, Pcdhb18, Zfp334, Evl, Krtap13-20, Semp2l2a, Myo7b, L3mbtl2, Dnaja1, Gng12, Megf9, Bnipl, AW554918, Krtap9-22, Ost4, Prkdc, Bltp3b, Ptbp3, Fbxo22, Luzp4, Kdm5b, Slc25a18, Gli1, Prss40, Ss18l1,
Gabrr2, Terf2ip, Shcbp1, Dchs1, Igdcc4, Ptpn11, Otud6a, Bcl2a1c, Mmrn1, Mgat2, Fkbp15, Alox12, Ikzf1, Sapcd2, Ern1, Gpbar1, Lmna, Zscan4b, Zscan4e, Samd9l, Atxn1l, Pla2g4d, Sv2a, Hyal3, Fbxo17,
Tmem161a, Matr3, Txnrd2, Krtap19-1, Akp3, Klf10, Tmc1, Ptgir, Iqce, Gm4925, Chrna1, Cysrt1, Liat1, Tspyl1, Ddx17, Zfp593, Pdzk1, Cep164, Ccer2, Scara3, Fbxw28, Il22ra1, Rapgef6, Atg101, Itpkb,
Runx1, Plekha3, Ppara, Ttc22, Adarb1, Plpbp, Ece2, Sec14l2, Ccdc85b, AI661453, Pcnx2, Itgal, Zbed6, Acy1, Tfap2e, AU018829, Gm16367, Cd320, Krt72, Cyp2ab1, Il4ra, Taf4, Scaf11, Ccl27b, Qrfp,
Prl2c3, Prl2c4, Nfyc, Ajuba, Nav2, Trip12, Noxred1, Anp32a, Prdm15, Abtb2, Atad5, Macf1, Brpf3, Cracdl, Tcf3, Mlx, Rbbp5, Wls, Psme3, Fnip1, Poldip2, Slc7a6, Adgrg3, Mab21l1, Ttyh1,
Alas1, Abcc1, Tppp3, Tex24, Slc2a5, 4921517D22Rik, Omt2b, Llgl1, She, Ift54, Otub1, Magi1, Usp38, St8sia5, Map3k10, Slco1c1, Tcp11l1, Amelx, Kirrel1, Snx32, Lama5, Cdca2, Slc22a19, Gpr153, Ktn1,
Trip13, Slc38a8, Ptprv, Sapcd1, Rnft1, Dpm2, Nat8f3, Adam12, Tent4b, 1700029H14Rik, Pan3, Rhbdd3, Ankrd48, Slmap, Astn1, Tex46, Tctn2, Ctbp2, Sh3rf2, Tdrkh, Ccdc70, Lrwd1, Wdr64, Ncf1, Ube2z,
Adh1, Tmc8, Omp, Nr1i3, Ndc1, Sorcs3, Dgki, Tchp, Zfp568, Dpp9, Tbc1d2, Galns, Dennd11, Lce1e, Atp9b, Triobp, Insl3, AB124611, Prr15l, Nhsl2, Cd300lf, Arhgef33, Mib1, Rcor1, Prtg,
Tob2, Hgfac, Tymp, Cfap184, Snai3, Chrnb4, Pik3ap1, Rhbdf1, Krtap13, H2-T24, Bcan, Lcp1, Rnf14, Arhgef16, Paqr6, Efcab12, Otud7b, Ntn5, Itgb6, Dmwd, Zfp579, Zfp69, 1700030J22Rik, Klhdc4, Gp6,
Hp1bp3, Sprr2e, Spib, Tmem204, L3mbtl1, Hoxb2, Spata3, Ssh1, Abcd4, Tenm1, Zcchc18, Eif3m, Taok2, Zbtb35, Ripk3, Zfp967, Zfp966, Tmed8, Rubcn, Ldlr, Tmem86b, Sycn, Zfp955a, Primpol, Aldh3b1,
Tnip1, Adgrl1, Cd33, Gpr101, Sorbs2, Jak3, Rxfp3, Mypn, Tgm6, Atf7ip2, Ciita, Hdhd5, Adck2, Mroh7, Celsr1, Lce1j, Flot2, Gstm2, Krt83, Sdc3, Klf16, Psat1, Zfp358, Prf1, Plcd4,
Phf21b, 4933411K16Rik, Aff1, Rrbp1, Spns3, Arid3b, Spatc1l, Atp6v0a2, Fastk, Mmp27, Hnrnpd, Arfgap3, Gpr87, Esyt3, Rcan1, Gm6902, Il22b, Col1a2, Stkld1, Vps35l, Trappc6a, Pclo, Foxa3, Pik3c2a, Cdh19,
Kdm3b, Epha6, Shb, Atp2b2, Rab3il1, Slc25a5, Prss1l, Gpr137c, Ubxn6, Dpm1, Prss3, Qrfprl, G3bp2, Try5, Sobp, Trpt1, Nfe2l3, Adrm1, Krt85, Gsto1, Wnt8b, Cyp2j6, Rbm4, Spint1, Kcnj4,
Pramel47, Slc25a25, Scgb2b26, Igsf23, Marchf2, Olfml2b, Nlgn3, Tfr2, Flot1, Cacna2d1, Sstr3, Exoc6, Kdm4c, Tex261, Kifc2, Il3ra, Lipe, Ptges3l, Slc52a2, Nlrp4c, Mybph, Idi2, AY761185, Spata31e4, Pcdh20,
Tnfrsf1a, Pign, Dynlt2a1, Ralgds, Ppp1r14b
